# GABRQ

Organism: Homo sapiens
Source: Harmonizome dataset LINCS L1000 CMAP CRISPR Knockout Consensus Signatures
Set type: gene perturbation
Association: gene-gene associations by differential expression of gene A following perturbation of gene B
Measurement: gene expression by L1000 assay

gamma-aminobutyric acid (GABA) A receptor, theta. The gamma-aminobutyric acid (GABA) A receptor is a multisubunit chloride channel that mediates the fastest inhibitory synaptic transmission in the central nervous system. This gene encodes the theta subunit of the GABA A receptor. The gene is mapped to chromosome Xq28 in a cluster of genes including those that encode the alpha 3 and epsilon subunits of the GABA A receptor. This gene location is also the candidate region of two different neurologic diseases: early-onset parkinsonism (Waisman syndrome) and X-linked mental retardation (MRX3). [provided by RefSeq, Nov 2009] (NCBI Entrez Gene Database, 55879)

Increased expression (249):
DNAJA3, TMSB15A, PRDX2, RTN2, CXCL14, CD320, ADO, ASPN, LY6E, COL3A1, GSTT1, PDGFRA, SEPTIN10, LAMP5, LIMCH1, CRIP2, MMP2, SLC6A8, NXN, FASN, AURKB, TENT4A, RPS4Y1, AKT1, FOXM1,
DEGS1, S100A4, P4HB, NUSAP1, ADGRF5, IMPA2, IGF1, SLCO4A1, KCNS3, EGLN3, TCF4, GTSE1, MCM5, ACADVL, VPS72, LMNB2, PAFAH1B1, ABCB6, SLC29A1, DPYSL3, SLIT2, RNASE1, FANCG, TIMP3, HMG20B,
LUM, GAS1, OBSL1, MFAP2, STIP1, PMP22, TXLNA, NR2F1, SPRY1, NCAPD3, KIF18B, PTP4A3, KANK2, C4BPA, SPON2, FZD2, LPCAT1, SLC4A2, SLC20A1, SLC25A1, KIF20A, CBS, BCHE, RXRA, REEP1,
GREM1, INTS1, CXCL9, TACC3, FBLN1, VKORC1, MCM3, EEF1A2, SDC2, TK1, HSD17B2, ENPP2, BST2, PCGF3, MAP7, TMEM259, CFH, SDF4, TSPAN12, PLAAT3, NMU, NSD2, FBLN2, MAEA, FEN1,
TGFB1, COL6A2, GPAA1, PCOLCE, COLEC12, ELN, CIT, ESPL1, GUSB, IVD, TROAP, DDX11, TNS1, PRC1, KDM5D, TNK2, TWIST1, ASF1B, PMF1, CDC45, PLCXD1, EDRF1, FSD1, REC8, A2M,
EIF3B, GATA2, FUT1, GNA11, TMEM165, IL13RA2, CXCR4, COL10A1, ELP1, COL4A2, THY1, ICMT, BTBD3, ECH1, PI4KA, TCTA, CDH11, RAB20, ABCA2, LAMA5, RPA1, RAD23A, CCNF, ZBED1, RBPJ,
DHFR, LGR4, TMEM204, PBX3, AKR7A3, PTGIS, PLCB3, CERK, EML3, AKR7A2, BCAT2, STON1, TGFB3, SKP2, ACAD8, CCNL2, CA2, MTA1, SRGAP3, DPP4, RABEP2, SERPINF1, HOXB2, NIT1, FAM13A,
VCAM1, NES, MCM2, BGN, LIG1, PNPLA6, PDE4A, COPS7A, POLE, POLR2E, NID1, TSPAN9, CNPY3, CTBP1, IPO9, ANOS1, EHBP1L1, ANXA10, TNS3, TM7SF2, PRPF3, TIMELESS, OGFOD3, DNMT1, RARRES2,
SFTPC, TMEM109, VASH1, NVL, CGA, PDLIM3, GOLM1, ZCCHC24, CYP2A6, B4GALT3, FAM193A, MEX3D, DGS2, PHACTR2, ANGPTL2, TOP2A, THOC6, KLHL23, FARP1, IL10RA, CENPB, TNC, SPRY4, ORC1, LTBP2,
RBM6, NEMP1, RAPSN, PWWP3A, MYBL2, EZH2, TLN1, CD209, ZWINT, ABHD17A, SNRPA, ELAC2, IL11RA, HELLS, SOX11, ACTN4, CDC7, DDR2, CD40, SDHA, GNMT, HOPX, BAD, HOXC6

Decreased expression (248):
CXCL8, LTF, CSTA, GPRC5A, ANXA1, S100P, PITX3, SAT1, LCN2, DKK1, RARRES1, HSPB1, SERPINB2, ATF3, ALDH1A1, MT1X, FAM171A1, CDKN1A, CXCL5, LXN, TNFAIP3, CYP1B1, CCL20, KRT15, S100A9,
ADD3, S100A8, ISG20, NEBL, CXCL1, CXCL2, TFPI2, BCL2A1, CALB1, PROM1, GABRP, CRYAB, HSPA1A, CD59, CNTN1, PI3, CA12, CEACAM6, MAP1LC3B, SLPI, FABP5, ABCG2, SERPINB1, PEG10, PTP4A1,
CXCL3, TM4SF1, CARMIL1, ROBO1, DDIT3, TPD52L1, SLC5A6, CEMIP, MAL, FABP7, PLK2, ERAP2, BAMBI, KRT19, HSPH1, PIK3IP1, BTF3P11, AREG, TFF1, KRT6A, ALCAM, SELL, CLDN8, MYO5A, CTSD,
MARCKS, SLC2A3, CHI3L2, PADI2, H2AC6, NRCAM, RCAN1, OLFM4, LY75, RRAGD, MT1H, GALNT1, ADM, DEPTOR, ID3, MT1HL1, IFI27, RIPK2, MT1G, H2BC5, KRT81, RGS4, EREG, HSPA2, HMGCS1,
PLAUR, AK4, GLIPR1, CDH1, IER5, SLC18A1, CEACAM1, NAMPT, CD3D, KYNU, YPEL5, SPINT2, IER3, LYN, FGFBP1, IRF6, FYB1, MYB, TSPYL5, B4GALT4, OAT, RHOB, SERPINA3, KRT5, AOC1,
IL2RG, RGS10, PRKCQ, NEU1, SLC6A14, CSTB, KLHL24, MPO, AZIN1, C1orf54, MLF1, SPRR3, YWHAZ, RELB, KRT14, TUBB2A, HTRA1, CRABP1, F3, S100A7, IL6ST, CNOT4, KPNA4, PNMA2, CEBPG,
DDIT4, PHLDA1, CLDN10, MYO1C, FOS, KRT13, DNAJB1, TOX, S100A14, MT2A, CHPT1, FXYD3, DNAJB9, F2RL1, PPP1R15A, MMP8, NPC2, MAFF, HSPD1, PENK, ITCH, ANXA3, PEG3, EPCAM, PERP,
CAMK2N1, DRC9, ZMAT3, RASGRP1, COG7, SP100, DNAJC6, DHRS2, SYT1, PLIN3, CDC42, RND3, ZBTB10, TP53I3, FCN1, EIF5, AKAP12, SMURF2, SLC16A4, PIK3C3, GPM6B, EMP1, IL1RN, TGIF1, FOSB,
DHRS9, IL1R2, COCH, CDH2, SCN3A, GOLT1B, SPRR1B, CTNNA2, TRIM29, RIOK3, FOSL2, KIF5C, KCNJ16, MS4A1, S100A12, PPBP, LTBP1, GCA, PTHLH, CSGALNACT1, ASCL1, RALA, EAF2, EYA2, DPEP1,
TSPAN31, POU2AF1, TIPARP, COBL, PLSCR1, PNRC1, SRPX2, DAZAP2, MMP12, ZBTB38, OGA, RAB11FIP1, FAM107A, TASP1, XIC, RTCA, DNAJB4, STEAP1, DEFB1, SATB2, TSC22D1, ABLIM1, CETN2

Link: https://ncbi.nlm.nih.gov/gene/55879
